MCF7 A-366 10UM 24H
Homo sapiens, Enrichr library Sciplex Drug Perturbation Signatures 2025

Set type: genes differentially expressed after treatment with a drug or compound
Resource: https://jaspar.elixir.no/

Up-regulated or higher (499):
AAK1 ABCC3 ABHD17C ABI2 ACACA ACBD3 ACIN1 ACTR3 ADAMTS19 ADARB1 ADCY9 ADI1 AGAP1 AHI1 AKAP8L AKAP9 AMBRA1 ANKRD17 ANKRD28 ANO6 AP1G1 AP3B1 APLP2 APPBP2 ARF4
ARHGAP24 ARHGAP32 ARIH2 ARK2N ARPP19 ARRB1 ASH1L ASTN2 ASXL2 ATAD2 ATE1 ATF7IP ATG10 ATOSA ATP1A4 ATP2A3 ATP6V0B ATXN1 B4GALT1 BARD1 BASP1 BAZ2B BCAS2 BCAS3 BCAS4
BOD1L1 BRD2 BRIP1 BTAF1 BZW1 CALM1 CALU CAMKMT CAPN7 CAPZA2 CAPZB CCDC6 CD2AP CDC73 CEP128 CEP95 CERS6 CERT1 CHEK2 CHLSN CHPT1 CHST15 CLASP1 CLIC4 CLSTN2
CLTC CNKSR3 CNNM4 COBL COMMD1 COPB2 COPG1 CORO1C CRACDL CREBBP CRY1 CSAD CTBP2 CTDSPL2 DAPK3 DDB1 DENND4B DIAPH3 DLG5 DLGAP3 DMXL2 DNAJB6 DNAJC1 DNAJC5 DNMBP
DNPEP DOCK1 DOP1B DSCAM DSTN DYNC1H1 ECHS1 EEA1 EEIG1 EIF2A EIF2AK3 EIF4G1 EIF4G3 ELAPOR1 ELF2 ELOVL2 ELP2 ELP4 EPHA6 ERBB4 ERRFI1 ESR1 ETF1 EXD3 EXT1
FAF2 FAM219A FAM222B FANCA FARSA FASN FBXL5 FBXO42 FBXW7 FDPS FERMT2 FGF12 FIGN FNBP1 FOSB FOXA1 FOXJ3 FOXK2 FOXP1 FTL FUT8 FUT9 FZR1 GAK GALNT15
GALNTL6 GAPVD1 GATA3 GATAD2B GFPT1 GINM1 GLCCI1 GLG1 GLRA3 GNA14 GNGT1 GORASP2 GPC6 GPD2 GPR137C GPRC5A GREB1L GTF2F2 GTF3C2 HEATR5A HERC4 HIBCH HIVEP3 HM13 HNRNPF
HNRNPL HNRNPM HOOK2 HS6ST1 HSCB HSDL2 HSPA5 HYOU1 ILF3 ILKAP INPP5A IQCB1 IRF2BPL ITGAV ITPK1 IWS1 JMJD1C KANSL1 KAZN KPNA4 KPNB1 LARGE1 LARP4 LARP4B LATS2
LCORL LDLR LIN52 LMAN2 LMCD1 LMNA LMNB1 LMTK2 LNX2 LRBA LRPAP1 LRRFIP1 LSM14B MACF1 MACROD2 MAD1L1 MAGED1 MAP3K3 MAP3K4 MAP4 MAP4K3 MAP7 MAPKAP1 MAPT MAST2
MAX MBOAT1 MBOAT7 MBTD1 MCFD2 MCM3AP MDGA2 MED12L MED13 MGST1 MIS18BP1 MKI67 MLEC MON2 MPP2 MSI2 MTSS1 MYADM MYH10 MYO16 MYO5C MYOF NAV1 NBEA NCAM2
NCEH1 NCOA3 NEDD4 NFAT5 NFE2L2 NMD3 NOP58 NR1D2 NR4A1 NR6A1 NRG3 NRIP1 NSMCE2 NT5DC3 NUFIP2 ODF2 OSGIN2 P3H4 P4HB PAIP2 PARD6B PAXBP1 PCBP3 PCLO PCMTD1
PDCD4 PDE8A PDIA3 PDIA4 PDIA6 PDSS2 PDXDC1 PER2 PI4KA PICALM PIK3C2A PIP5K1A PKIB PLEKHA7 PMS1 PNKP POGZ POLR2A POLR2D PPIG PPM1D PPM1E PPM1L PPP1R12B PPP2R2A
PPP2R5C PPP2R5E PPP4R3A PPP6R3 PRC1 PREX1 PRKCA PRPF39 PRRT3 PSD3 PSMA4 PSMC3 PSMD1 PTEN PTGES2 PTK2 PTPRN2 PUM2 PURA QPCTL QRICH1 R3HDM1 RAB10 RABEP1 RABGAP1
RABGAP1L RACK1 RALA RALGAPA1 RALGAPA2 RALGPS2 RALY RAMP1 RASA2 RBM14-RBM4 RBM23 RBM6 RCOR3 RDX RHEB RHPN2 RIMS2 RNF115 RNPS1 RPL11 RPL18A RPL35 RPL36A RPL7A RPLP1
RPN2 RPRD2 RPS20 RPS21 RPS7 RRBP1 RRP12 RSRC2 RTN3 SAMD12 SCAF1 SCAI SCAMP5 SCFD1 SCN8A SDC4 SEC16A SEC24A SEC24D SEC31A SEMA4B SEPTIN6 SEPTIN9 SEZ6L2 SFXN1
SGPP1 SKA2 SLC17A5 SLC25A25 SLC26A2 SLC35F5 SLC39A6 SLC6A4 SLC7A6 SMG6 SMIM14 SMIM44 SMYD3 SND1 SORT1 SPAG9 SPG11 SPG7 SPICE1 SPIDR SPINT2 SPOP SPTSSB SQLE SREK1
SRFBP1 SRGAP2 SRPK2 SRRM2 SS18L1 SSH2 ST3GAL1 STAT3 STC2 STIL STK24 STX12 SURF4 SYAP1 SYNE2 SYNJ2 SYT10 TAF13 TAF3 TASP1 TBC1D8 TBX2 TCF25 TFG THEM6
THSD4 TIAM1 TIMP3 TLK1 TM9SF4 TMCC1 TMED9 TMEM141 TMEM178B TMTC2 TNFRSF12A TNRC18 TOB1 TPD52L1 TPM4 TPST1 TRA2A TRAPPC12 TRAPPC9 TRERF1 TRIM28 TRIM33 TRIM37 TSPAN12 TTC17
TTC28 TTC3 TTC6 TTF2 TUBB4B TUBD1 TXNDC12 TXNRD1 UBA6 UBAP2 UBN1 UBR1 UBR3 UBR5 UGDH UNC13B USP32 USP34 USP43 VCL VMP1 VPS13A VPS13C VPS45 VPS9D1
VTI1A WAC WASHC4 WDHD1 WDR62 WIPI1 WWOX WWP1 XPR1 YWHAZ ZBTB46 ZBTB7A ZC3H18 ZCCHC14 ZCCHC7 ZFYVE16 ZHX2 ZHX3 ZMYM2 ZMYND8 ZNF106 ZNF251 ZNF518A ZSWIM6

Down-regulated or lower (498):
INTS6, RPL19, STMN1, FBP1, IFI27, SLC25A29, PRPF40A, BSG, RPSA, KIF2A, MECP2, BBX, SLC38A1, MYO6, IFITM3, AP2M1, SKIC8, NEBL, PIK3R1, STAT1, GALNT10, PTPRA, PRAG1, SETDB1, MAP3K20,
SCAMP3, NF1, BCL2L1, REV3L, PBX1, SMAD3, TLK2, PRRC2C, RPL29, CTNND2, TRIM56, RAB31, TLN1, PMP22, NPAS3, TAC4, PCSK6, HERPUD2, CAV1, CCDC170, THBS1, VANGL1, CCSER1, NPEPPS, RAPGEF1,
THOC7, PFN1, ARID4B, GSE1, ADGRG6, FOXK1, RPL30, CMIP, TYW1B, PRLR, YWHAB, IFI6, FXYD3, COX8A, CXXC5, BCAP29, SFPQ, TGFB2, DDTL, COL5A1, AP2S1, RPS15, HMGB1, CYBA, MAST4,
DAAM1, RSL1D1, NELFE, PSMD14, RNF13, TXN2, FARS2, ZNF217, XRCC6, CD81, UBE2E1, RPL37A, CTSD, SERPINA2, SHISA9, ULK1, FAU, SPAST, VAV2, SNRPB, ARHGAP26, SCD, MACROD1, S100A10, VPS13B,
COL18A1, ATF5, RERG, EXOC3, DECR1, SERINC5, CAMK1D, PRR11, BMP7, IRS1, BCL2, EIF3I, ZDHHC12, STRBP, TRAP1, INF2, HDGFL3, PLXDC2, MDM2, APRT, GNAS, RPL12, HEATR6, SACK1B, CDK4,
COMMD10, TMEM120B, FREM2, LRIF1, ADIPOR2, SLC25A5, PKM, CDV3, CDK6, ELOF1, MGMT, RANBP17, FRMD5, CTNNA1, HACD3, HMCN1, GAPDH, GREB1, PCED1B, ERBB3, HSPD1, ATP5MC2, DDX6, COG8, KRT19,
DOCK8, NECAB1, PRKCSH, MRPL20, ASCC2, TUBGCP2, PROC, THOC2, RPS17, RHOBTB3, IARS2, ZNF562, EEF1A2, NUP153, VSIG10, FANCC, TCF12, COX4I1, AOPEP, PTPRF, TET2, INPP4B, MALRD1, TMSB10, MCM4,
PGR, LOC112694756, PDXK, IGSF3, TASOR, MZT2B, SPTBN1, ZNRF3, HS6ST3, THADA, ATP9A, FAM120B, PCBD2, EIF5B, PEMT, PPIB, PRELID2, PKN2, TAMM41, GTF3C1, TMSB4X, SMARCC2, ZNF791, ZFP36L2, HECTD4,
TP53, SIL1, RAB11FIP3, NRCAM, TBC1D5, CCDC88C, MED13L, ZDHHC9, HMGN1, RC3H1, CUEDC1, COQ10B, FGF13, PRPF3, CRIP2, EIF3E, EIF5AL1, DCDC2, TFF3, IQANK1, PPDPF, JARID2, LAPTM4B, KHSRP, MAL2,
NCKAP5, HELZ2, CYP1B1, RAD9A, PHF14, JMY, CELSR2, NUCKS1, IGFBP5, KIAA1671, NIPAL2, CARM1, EMP2, HNRNPA2B1, ANKS1B, FBL, RAD23A, DSPP, ANXA2, TBL1X, RPS25, APBB2, SH3D19, UTRN, TUBA1B,
CSDE1, ANP32B, TJP1, EYA2, RPL32, BRK1, NPM1, BTBD7, ANKIB1, CCND1, HOMER2, PEBP1, PARP6, ABHD2, USP12, UQCRC2, CD63, CALM2, GIPC1, ZNF703, SOS1, TPI1, FAM120A, EPHA4, RPL4,
SNX29, CLDN3, PAICS, CASK, TMEM150C, PARD3B, BCLAF1, ABR, TEX10, AKAP13, SUGP2, RPL10A, SVIL, PRKAR1B, ZNF638, MYO1B, NXNL2, ARID5B, FLNA, GTF2IRD1, ZDHHC20, MRPL13, CDH18, AGR2, TRIM25,
LRCH1, MAVS, SERINC3, PRRC2B, ST8SIA4, PTPRG, SLC4A10, GABPB2, SPECC1, RNF24, YME1L1, CCNK, PTPRK, ADCY1, GPATCH8, PABPC1, FAM20B, HNRNPK, TBCD, MED27, MICU1, PTTG1IP, SAMD1, CPA6, PRDX5,
KMT2C, SYTL2, SLTM, TMEM164, GNAQ, MYH14, PLXNA4, LRMDA, LGR4, MYL6, NUDC, RPS11, TRPS1, MKLN1, DEPTOR, REEP3, SLC1A5, EXOC2, TFF1, NEMF, SLCO3A1, WIPF1, ATRX, TUBB, HLA-E,
CYRIB, IGF1R, LRP5, BMPR2, IRF3, UNC45A, CWC27, HIPK2, H3-3B, TACC1, SCUBE2, ATF7IP2, GGA3, RPL28, AFF4, FBXO11, ZFAND3, LDLRAD4, ITGA2, EVI5, JAK1, NUMA1, COX6C, PHB1, ATXN7,
SON, UBAP2L, PLCB1, FBXL17, NCOA2, KYNU, DTNA, UBA1, KLHL5, LARP1, TLE1, JUP, CACNG4, SH3KBP1, SOX4, BTRC, NOS1AP, ATXN7L1, UBE4A, NAALADL2, NSD1, LRP1B, SIDT1, PPP1CA, NHP2,
TANC2, IMMP2L, ADAR, NPNT, BPTF, SULF2, CD24, LMBR1, CCNI, PKP4, ARSD, RHOD, CSTPP1, PRICKLE2, VPS13D, CANX, MRTFA, SERBP1, FOXO1, CADM1, PLXND1, GRINA, RPS6, KAT6B, GNPDA1,
ACTR2, SRRM1, H2AJ, PLEC, RPS19, NR2F2, ADAM10, IL13RA1, SEC11A, UBQLN1, RASGRP1, MFSD12, EIF2AK2, NME1, EMC10, TMOD3, POLG2, GTF3C4, ECE1, RNF213, KRT8, HADHA, CDYL, PSMD6, MLLT3,
LRIG1, DDX42, GTF2IRD2B, PBX3, WASL, RBM8A, AUTS2, TFDP2, SMURF1, SERPINA3, FKTN, ABCA3, XRCC5, MUSK, HSPB1, COL4A5, SDK1, ACBD6, TENM3, EPS15L1, RPL26, GFRA1, S100A11, NHS, HUWE1,
SEMA3C, OAZ1, SLC7A2, NIBAN2, CORO1B, EP400, SMARCA2, POTEF, RBM3, LPCAT1, BAZ1A, SET, LLGL2, THRB, SLMAP, ZKSCAN1, ERC1, ARSG, SUMF1, WWC1, LPP, ATP2B4, RFX7
